rolitetracycline-5331
Homo sapiens, Harmonizome dataset CMAP Signatures of Differentially Expressed Genes for Small Molecules

Set type: small molecule perturbation
Association: gene-small molecule associations by differential expression of gene following small molecule perturbation
Measurement: gene expression by microarray

Increased expression (94):
AAGAB ACVR2B ADCY1 ADCY6 AK1 ARHGEF1 ARHGEF2 ARVCF BAIAP2 BAIAP3 C22orf46P CASP8 CC2D1A CDC42EP2 CEP152 CERK CHRNA6 DCTN1 DOK4 EIF1AY FER FH GAP43 GLYR1 GPX2
GSTM1 HERC4 HPS1 HSD17B1 IFT27 IRF1 JAK3 KDM4B KIF3C KLF9 KLHL24 LAMC2 LMNA LRRC20 LRRC37BP1 LYRM9 LZTS3 MAP3K12 MAP4 MAPK13 MARK4 MAST3 MAST4 MECP2 MPPE1
MSL3 MZF1 NF1 NFKBIB NMT1 NR2E3 NR2F6 NRF1 ONECUT2 PCDHB3 PDCD6 PDE3B PMS2P3 PNMA8A PRKAR1B QKI RGS12 RPH3A SFXN3 SH2D3A SH3BP2 SIGLEC6 SIK1 SIVA1 SLC12A8
SLC38A12 SLC48A1 SMC1A SNAPC2 SOCS1 STIM1 STK11 THNSL2 TK2 TMEM120B TMT1A UBOX5 USP20 VAV2 VHL ZNF276 ZNF592 ZNF747 ZNF821

Decreased expression (100):
AAR2, ABHD14A, ABLIM3, ADGRE5, AEN, ANKRD13C-DT, ANKS1A, ARRB2, ATG4A, CEP72, CHML, CLDN15, CSGALNACT2, DET1, DHRS1, DNAJC13, DNAJC7, DNM1, DPF2, DYNC2H1, ECHDC3, EEF2KMT, EFHD2, ENTPD5, ERO1A,
FBXO3, FHIP2B, FKBP2, FOXJ2, FOXM1, FRAT1, GAREM1, GLCE, GMIP, GYS1, H2AC18, H2BC10, HIRA, IPPK, KIF18A, KMT5A, KNTC1, LHPP, LMNB1, LOXL1, MACO1, MED24, MRPL52, MTG1, MXRA7,
NAA16, NAP1L4, NDEL1, NPM3, NRBF2, NSMF, ORC1, PAFAH1B2, PILRB, PISD, PKN1, PODXL, POLR3D, PRR7, PSPC1, RAB33B, RNF121, RNF146, ROBO1, RRP1, SCML2, SGTA, SKA1, SLC17A5, SLC67A1,
SLCO4A1, SMPDL3B, SQOR, STAG3, SYNGR3, TARS2, TEDC2, TESK1, TMEM115, TMEM184C, TMSB15A, TOLLIP, TRABD, TRIP10, TRMT2A, TRPC4AP, TTF2, UGGT1, URGCP, VAV1, VPS35L, XKR8, ZNF408, ZNF668, ZSCAN9
